Set: CPC017 HEPG2 6H-ibudilast-10.0
Species: Homo sapiens
Database: Enrichr library LINCS L1000 Chem Pert
Set type: genes differentially expressed after treatment with a drug or compound
Resource: https://clue.io/

Up-regulated or higher (31):
GJB3, COLGALT2, EHD2, MRPS2, IMPDH1, MAP2K7, ZNF862, DKFZP434A062, BRD3OS, STX1A, DNTTIP2, GP6, RAD50, ERAP1, AP3S2, DNAH9, PRR16, FSD1, TBC1D1, OLFML2B, BEND5, XPO7, NR4A2, ABR, ZNF821,
AP2S1, AAK1, NFKBIB, PTMA, RPA2, DNAJB4

Down-regulated or lower (31):
ACSF2 ARPC4 ATG3 ATP5PO BCLAF1 BID BMP3 CAV1 CEP85 CIB2 CPS1-IT1 CXCL9 ENOPH1 FKBP1A FOXG1 FPGS GPLD1 IL13RA1 IL6ST KIRREL1 LDB3 LMO4 MAP4K4 NOP14-AS1 NRF1
RAB11FIP2 RENBP RUNX1 SEC22B STAMBP YWHAB
